# RASA3

Organism: Homo sapiens
Source: Harmonizome dataset CM4AI KOLF21J CRISPRi Gene Perturbation Atlas
Set type: gene perturbation
Association: gene-gene perturbation associations by differential expression of gene A following perturbation of gene B
Measurement: gene expression by RNA-seq

RAS p21 protein activator 3. The protein encoded by this gene is member of the GAP1 family of GTPase-activating proteins. The gene product stimulates the GTPase activity of normal RAS p21 but not its oncogenic counterpart. Acting as a suppressor of RAS function, the protein enhances the weak intrinsic GTPase activity of RAS proteins resulting in the inactive GDP-bound form of RAS, thereby allowing control of cellular proliferation and differentiation. This family member is an inositol 1,3,4,5-tetrakisphosphate-binding protein, like the closely related RAS p21 protein activator 2. The two family members have distinct pleckstrin-homology domains, with this particular member having a domain consistent with its localization to the plasma membrane. [provided by RefSeq, Jul 2008] (NCBI Entrez Gene Database, 22821)

Increased expression (261):
SCRG1, ZNF492, AP5S1, OR52H1, ACTG2, SLC46A1, LRRTM2, MAGEA4, GFRA3, HES3, RUNDC3B, NCF2, ADAMTS9, FGF23, SRMS, TMEM229B, IZUMO1, ATP13A5, DDX43, SYCP1, COL19A1, TSSK4, MYT1L, CCDC110, HRH4,
ELF4, PKD1L1, RASA4B, YY2, RASSF6, MYO16, TSHZ1, CLCN1, ATG4A, THSD1, FAM181B, NMUR2, TP53INP2, ARID5A, ZNF324B, MOGAT3, TNS4, SLC25A45, OSR2, OR2AG2, CCL5, PAX3, ADAM33, DMRTC1B, ARMC6,
NEU4, GCKR, TDRD6, PANO1, LRTM3, USP2, RAG2, LTB4R2, AANAT, SCEL, CXCL13, ACTA2, AHNAK2, POM121L2, CYP2C8, RAB36, VSIR, SMIM40, LOC122539214, DNAAF19, SMIM47, ANKRD42-DT, C17orf114, LINC02798, C20orf204,
CFAP107, GARIN4, CATSPERZ, RTL5, H2AL3, SPATA20, NGEF, KCNAB3, S1PR1, MSX2, ULBP1, CATSPERD, SP140, CLIP4, ZBTB12, PTPRQ, GDA, PCDHA2, TBX6, LECT2, SLC12A1, REP15, CD72, HTR3C, HTR3E,
TRPA1, CNTN5, GDF7, FRK, TIMD4, C3, FOXI3, CAPN11, FGF9, IER5L, FNDC1, C8G, ZNF136, SOWAHD, SMKR1, TCEA3, SERPINI1, ERICH4, SLC14A2, HSPA1L, AURKC, SYNGR4, ANKRD62, ZMYND12, MORN5,
RORC, AMH, SMYD1, GLB1L3, HS3ST6, ANTXRL, TBX1, ALDH3B1, KLK14, SNX31, NBN, FAM209B, HCLS1, SHISA8, P2RX1, IL18, APOC2, TDRD10, TNN, CYP2C18, SVOP, KLK4, KLK5, KLK6, RNFT1,
KLF1, WFDC8, COL17A1, JPH2, CBR1, ADRA2A, C10orf105, TGM3, LAMB3, NELL1, ANKRD7, ESPNL, CNR2, MMP12, TMEM213, GPR176, CD34, ITGA8, WNK4, GSDMA, NEUROD1, CACNG3, TAP2, IL17B, OXER1,
SERPINB4, TICAM1, AQP1, STARD5, CCNI2, APOD, MST1, MYH7B, PSG9, AKR7A3, FERMT3, ECM1, FSTL3, NTSR1, NBPF20, SLC25A34, KCNJ11, MOBP, KCNJ13, SLC16A6, CDIN1, UNC119, NLN, ZNF581, DORIP1,
ISG20, ADCK2, WWC3, KNTC1, FAM171A1, MDFI, TRIM65, ZEB2, CLYBL, HCFC1, SLC25A35, NLRC4, RAB5A, NEK9, GALNT3, MPV17, MNT, GPR146, GPD1L, BIRC5, POLR1H, SLC16A4, PLPPR5, IFT70A, YKT6,
RAB4B, BKGD, RBPMS2, STC1, NCOA1, IGFBPL1, SUSD5, PNKP, ARAP3, ZNF507, CPEB4, TXNL4A, MAD2L2, RBBP7, DUS4L, CCN2, OXSR1, EIF5A2, NEU3, MRPS2, MTA3, RNF180, CENPI, NRBP1, DHRSX,
BIRC6, TSEN54, CD40, SF3A1, UHRF1, PRH1, TSKU, PDE3B, GIGYF2, ZYX, ME2

Decreased expression (122):
- LRRC8E (leucine rich repeat containing 8 VRAC subunit E)
- OAF (out at first homolog)
- CCDC126 (coiled-coil domain containing 126)
- SPX (spexin hormone)
- DRC3 (dynein regulatory complex subunit 3)
- SPTB (spectrin beta, erythrocytic)
- EMC9 (ER membrane protein complex subunit 9)
- PP2D1 (protein phosphatase 2C like domain containing 1)
- HIGD1B (HIG1 hypoxia inducible domain family member 1B)
- OGFOD2 (2-oxoglutarate and iron dependent oxygenase domain containing 2)
- MYO18B (myosin XVIIIB)
- SLIT1 (slit guidance ligand 1)
- EPSTI1 (epithelial stromal interaction 1)
- SLFN5 (schlafen family member 5)
- LEF1 (lymphoid enhancer binding factor 1)
- TRDN (triadin)
- AOX1 (aldehyde oxidase 1)
- LYST (lysosomal trafficking regulator)
- SLC4A9 (solute carrier family 4 member 9)
- HYAL3 (hyaluronidase 3)
- WDR81 (WD repeat domain 81)
- SLC5A2 (solute carrier family 5 member 2)
- KIRREL2 (kirre like nephrin family adhesion molecule 2)
- PLEKHG4 (pleckstrin homology and RhoGEF domain containing G4)
- RBM34 (RNA binding motif protein 34)
- PEX3 (peroxisomal biogenesis factor 3)
- TDRD1 (tudor domain containing 1)
- C2orf80 (chromosome 2 open reading frame 80)
- PARP12 (poly(ADP-ribose) polymerase family member 12)
- INAFM1 (InaF motif containing 1)
- JAM2 (junctional adhesion molecule 2)
- FAM107A (family with sequence similarity 107 member A)
- GTF2IRD2 (GTF2I repeat domain containing 2)
- TENT5A (terminal nucleotidyltransferase 5A)
- TSPOAP1 (TSPO associated protein 1)
- BCL2L2 (BCL2 like 2)
- FAAP24 (FA core complex associated protein 24)
- LRATD1 (LRAT domain containing 1)
- ALS2CL (ALS2 C-terminal like)
- PCDHA11 (protocadherin alpha 11)
- USP35 (ubiquitin specific peptidase 35)
- IFI35 (interferon induced protein 35)
- H4C9 (H4 clustered histone 9)
- SPRYD7 (SPRY domain containing 7)
- PCSK7 (proprotein convertase subtilisin/kexin type 7)
- MDFIC2 (MyoD family inhibitor domain containing 2)
- COL5A3 (collagen type V alpha 3 chain)
- EDN1 (endothelin 1)
- SLC14A1 (solute carrier family 14 member 1 (Kidd blood group))
- HPS3 (HPS3 biogenesis of lysosomal organelles complex 2 subunit 1)
- PRKRA (protein activator of interferon induced protein kinase EIF2AK2)
- ITLN2 (intelectin 2)
- ALX1 (ALX homeobox 1)
- CYP2B6 (cytochrome P450 family 2 subfamily B member 6)
- KANK4 (KN motif and ankyrin repeat domains 4)
- RIPK4 (receptor interacting serine/threonine kinase 4)
- F10 (coagulation factor X)
- DOC2A (double C2 domain alpha)
- FOXP2 (forkhead box P2)
- SUPT20H (SPT20 homolog, SAGA complex component)
- SF3B2 (splicing factor 3b subunit 2)
- TNFRSF10C (TNF receptor superfamily member 10c)
- PDLIM3 (PDZ and LIM domain 3)
- ST8SIA3 (ST8 alpha-N-acetyl-neuraminide alpha-2,8-sialyltransferase 3)
- E2F2 (E2F transcription factor 2)
- USF1 (upstream transcription factor 1)
- AASDH (aminoadipate-semialdehyde dehydrogenase)
- LACC1 (laccase domain multifunctional purine nucleosidase 1)
- RWDD4 (RWD domain containing 4)
- SKIC3 (SKI3 subunit of superkiller complex)
- GOLIM4 (golgi integral membrane protein 4)
- TLCD4 (TLC domain containing 4)
- DCP1A (decapping mRNA 1A)
- PLBD1 (phospholipase B domain containing 1)
- SNX1 (sorting nexin 1)
- DUSP3 (dual specificity phosphatase 3)
- PHLDB3 (pleckstrin homology like domain family B member 3)
- CYP51A1 (cytochrome P450 family 51 subfamily A member 1)
- SELENOK (selenoprotein K)
- FIP1L1 (factor interacting with PAPOLA and CPSF1)
- LRRC69 (leucine rich repeat containing 69)
- VPS4B (vacuolar protein sorting 4 homolog B)
- ANKRD36 (ankyrin repeat domain 36)
- DGKI (diacylglycerol kinase iota)
- LRFN1 (leucine rich repeat and fibronectin type III domain containing 1)
- TMA16 (translation machinery associated 16 homolog)
- CHD1L (chromodomain helicase DNA binding protein 1 like)
- WTAP (WT1 associated protein)
- SIKE1 (suppressor of IKBKE 1)
- RPL34 (ribosomal protein L34)
- ZC3HAV1L (ZC3HAV1 like)
- SNRNP40 (small nuclear ribonucleoprotein U5 subunit 40)
- TBC1D2 (TBC1 domain family member 2)
- MCL1 (MCL1 apoptosis regulator, BCL2 family member)
- MAP1A (microtubule associated protein 1A)
- BTN2A1 (butyrophilin subfamily 2 member A1)
- ARPIN (actin related protein 2/3 complex inhibitor)
- RNF213 (ring finger protein 213)
- ACP6 (acid phosphatase 6, lysophosphatidic)
- ZNF724 (zinc finger protein 724)
- CEP20 (centrosomal protein 20)
- PLCB3 (phospholipase C beta 3)
- WDR77 (WD repeat domain 77)
- YIPF6 (Yip1 domain family member 6)
- ZNF280C (zinc finger protein 280C)
- GRPEL2 (GrpE like 2, mitochondrial)
- EYA3 (EYA transcriptional coactivator and phosphatase 3)
- TSC22D3 (TSC22 domain family member 3)
- SHOC1 (shortage in chiasmata 1)
- SERINC2 (serine incorporator 2)
- AARS1 (alanyl-tRNA synthetase 1)
- CCDC24 (coiled-coil domain containing 24)
- TATDN1 (TatD DNase domain containing 1)
- SLC35C1 (solute carrier family 35 member C1)
- ATP5ME (ATP synthase membrane subunit e)
- NOP53 (NOP53 ribosome biogenesis factor)
- SNRPF (small nuclear ribonucleoprotein polypeptide F)
- CD44 (CD44 molecule (IN blood group))
- RASA2 (RAS p21 protein activator 2)
- CACYBP (calcyclin binding protein)
- CEP164 (centrosomal protein 164)
- DNM1 (dynamin 1)
